Gene set: LJP006 HCC515 24H-dasatinib-0.12
Species: Homo sapiens
Database: Enrichr library LINCS L1000 Chem Pert
Set type: genes differentially expressed after treatment with a drug or compound
Resource: https://clue.io/

Up-regulated or higher (114):
AKR1C1, FGB, NUPR1, TXNIP, ADM, DTX4, RARRES1, FXYD3, FCGBP, C5, TPP1, MLPH, MUC5B, SCGB2A2, SLC2A10, CP, EIF4B, FGG, MTUS1, GOLGA8A, FGL1, PDZK1IP1, STEAP1, OXA1L, KLHL24,
PDCD4, FAIM, EPHX1, FTH1, S100A8, UGDH, MVP, ERMP1, HGD, SPINK1, ALDH1A1, TRPM4, PRAME, VTCN1, CXCL5, PBX1, S100P, GSTM3, ZNF91, KYNU, FOXO4, CEBPD, TCN1, F13A1, PEG3,
EIF3F, SPP1, GRB14, AGR2, GPX2, CD44, XBP1, AKR1C2, APOH, NID2, SAT1, CA12, TOX3, LTBP3, TFPI2, EFNA1, MBP, SPDEF, VAT1, NNMT, LCN2, COL6A3, CFD, SCUBE2, KRT23,
TGFBR3, SIDT2, C3, APOD, GARRE1, FGA, TSPAN4, SCNN1A, SMARCA1, NEAT1, TTC39A, RPS4Y1, SPON2, SRPX, SNHG32, DAPK1, CFB, TFF1, PON3, SLPI, PLD3, KMT5B, HCAR3, CPD, MUC1,
RSRP1, SCD, LXN, RBM47, ASAH1, ADH1B, SOD2, DDX17, CD36, KRT7, NDRG1, CYP4B1, AKR1B10, SERINC3

Down-regulated or lower (63):
ALDH1A2, ANXA1, ARHGDIB, ARL4C, AXL, CCL2, CCN1, CCND1, CD1E, CDC25A, CDH2, CENPU, CHRNA3, CHST2, CNN3, DTL, EFEMP1, EIF4E, EPHB2, FAS, FOSL1, GAL, GATA2, GATA3, GINS2,
GLS, GMNN, GPER1, HBEGF, HOPX, JUN, L1CAM, MAD2L1, MCM10, MELK, MGP, NES, NIBAN1, PFKFB3, PHLDA1, PHLDA2, PLAT, PLCB3, PMP22, PNMA2, POLE2, PPA1, RANBP1, RGS5, RRM2,
SAMSN1, SLC5A6, SMYD2, SOX9, SPRY2, SSBP2, THBS1, TIAM1, TMEM158, TOX, TUBB2B, VDR, WEE1
